Hand2 Selectively Reorganizes Pacemaker-Like GSE124337 3
Mus musculus, Enrichr library RNAseq Automatic GEO Signatures Mouse

Study: GSE124337
Set type: genes differentially expressed between conditions of a GEO RNA-seq study

Up-regulated or higher (250):
1700025G04Rik, Abcb10, Ablim1, Ablim2, AC164883.2, Acaa2, Ache, Acp6, Actc1, Adgrb1, Adrm1b, Afap1l1, Afdn, Aif1l, Aldh1a1, Aldh1a2, Aldh3a1, Alpk3, Ank, Ankrd1, Ankrd63, Ano1, Ano4, Aqp1, Art3,
Asb11, Asb2, Asb4, Bnc1, Atl2, Baalc, Bambi, Bend4, Bend7, C2cd2, Cacna1h, Casz1, Cbfa2t3, Ccdc88c, Ccl7, Ccnj, Cd24a, Cdh13, Cdh2, Cdh3, Chst15, Ckmt1, Clic5, Clstn2, Clu,
Col4a3, Col4a5, Col9a1, Col9a3, Colec11, Corin, Cpa4, Crip2, Csrp3, Cyp4f17, Cyria, Dag1, Dclk3, Dpysl4, Dpysl5, Dsg2, Dsp, Ear1, Efemp1, Efnb3, Efr3b, Eno3, Epb41, Extl1, F11r,
Fgfr4, Fhod3, Fitm1, Folr1, Foxo6, Fras1, Frmpd2, Fstl4, Fzd6, Galnt14, Gata4, Gga2, Gja5, Gm10241, Gm12918, Gm15280, Gm38317, Gm42674, Gm44429, Gpc3, Gpr83, Grk5, Gsta1, Gstm1, Gucy2d,
Hacd3, Hand2, Hdac6, Hhatl, Hrh3, Hs3st6, Hunk, Igf2r, Igsf23, Il23r, Il27ra, Itpk1, Izumo1r, Jup, Kalrn, Kcnc4, Kcnh2, Kcnj5, Kif26a, Ldb3, Limch1, Llgl2, Lmod2, Lrch2, Lrrc2,
Lrrc8e, Lta4h, Magi1, Mcpt4, Mef2c, Mfsd2a, Mfsd2b, Mmp15, Msi2, Msln, Mybpc3, Myh14, Myh6, Myh7, Myl7, Myo18b, Myocd, Myom2, Ndrg2, Nrarp, Nrxn3, Nt5dc2, Nt5e, Ntn4, Nup210,
Nxf7, Oprl1, Padi3, Pak6, Pam, Paqr6, Pdgfa, Pdx1, Pgam2, Pgbd5, Pkp2, Plch1, Plek2, Plekha7, Popdc1, Popdc2, Popdc3, Ppp1r14c, Ppp2r2c, Prkag2, Prob1, Prrg4, Ptgis, Ptprq, Rab11fip1,
Rab27a, Rasl10a, Rbm20, Rbm24, Rbpms, Reck, Reep1, Rims2, Ripply1, Rps6ka2, Rrad, Rtn1, Ryr2, S100a3, Scn10a, Scn5a, Sema3e, Serpina3a, Serpina3m, Serpina3n, Serpina9, Serpinb9b, Sh2d5, Sh3bgr, Sh3tc1,
Sh3tc2, Shb, Shroom2, Slc22a4, Slc44a2, Slc66a2, Slco2a1, Slit3, Sln, Smim1, Smpx, Sntg2, Sorbs2, Sort1, Speg, Spint2, Spns2, Spon1, Sptb, Stard10, Stk26, Suv39h1, Syn2, Syne2, Syt12,
Tacstd2, Tbx2, Tbx20, Tbx5, Tcp11x2, Tdrp, Thsd7a, Tiparp, Tmem108, Tmem98, Tnnc1, Tnni1, Tnnt2, Tnnt3, Trim63, Trim72, Ttll7, Tubb3, Vamp5, Vstm2b, Vtn, Wnt7b, Wnt9b, Zbtb20, Zfpm1

Down-regulated or lower (250):
Ms4a6b, Slit2, Fcgr3, Clec4a3, Pcdh9, Dennd1c, Cd36, Arhgap45, Cytip, Ccl9, Pdgfrb, Chodl, Psd4, Arl11, Ptpn7, Rac2, P4ha3, Htr1f, Ccr1, Gpc6, Gpr176, Btk, Sirpa, Emb, Tnfrsf11a,
Lyz2, Pf4, Atp10a, Fam167b, Nrp2, Itgam, Nlrp3, Ccl4, Dse, Meox1, P2ry10b, Ctss, Lilrb4a, Fat4, Adam8, Epha3, Capg, Mark1, Vav1, Slc37a2, Siglec1, Npr3, Fermt3, Csf1r, Lrrn3,
Cacna2d3, Pcdh19, F3, Tbxa2r, Dchs1, Adamts12, Hcls1, Cfp, Arrb2, Fibin, Gpr183, Arsi, Lrrc15, Kctd12, Myo1f, Bmp5, Or4c35, Edil3, Tmem273, Pcdh20, Plac9, Gm10145, Fgd2, Ier5l, Igf1,
Tmem119, Tifab, Nrros, Emp3, C5ar1, Col10a1, Clmp, Dpysl3, Ncf1, Dock10, Dram1, Arhgap30, Nucb2, Fcna, Pcdh10, Vat1l, Sema3f, Ikzf1, Pi15, Fmnl1, Mdfic, Ccn3, Arhgap9, Tnmd, Irs1,
Ccl3, Rftn1, Itga11, Mrc1, Eln, Thbs2, Ncf2, Adig, Ano5, Calhm5, Pcdh17, Aspn, C1qb, Lrg1, Ptpn6, Itga1, Fap, Nfam1, Milr1, Vsir, Plxdc2, Nlrp1b, Slc16a7, Stab1, Abcc3,
Frmd3, Adap2, Ptx3, Cdh8, Cebpa, Srpx2, Fzd1, Adgre1, Mc2r, Ctxnd1, Tgm1, Mfap5, Lrrc25, Mfap4, Slc4a10, Fes, Foxp2, Cdh18, Loxl3, Cd248, Cdh11, Pik3r1, Avpr1a, Kcnj10, Nhs,
Fbln5, Gm11427, Apoc2, Lurap1l, Gdf10, Sod3, Smoc1, Fcgr1, Col8a1, Arhgap25, Adam23, Dnm1, Sema3a, Fbn2, H6pd, Ror1, Lmod1, Mboat1, Fhl5, Reg3g, Cnn3, Lpxn, Hk3, Cd300lb, Slc15a3,
Cx3cr1, Cidec, Ccl12, AB124611, Rnf150, Alox5ap, Irf5, Bin2, Sh3kbp1, Bgn, Tal1, Mup5, Plac8, Fmod, Spi1, Plppr4, Galnt17, Trpv2, Pdgfrl, Lcp2, Lama4, Mmp16, Nrk, Pax1, S100a16,
Cdh19, Lox, Bcl2a1d, Camk4, Nckap1l, C1qa, Laptm5, Ctsc, Dner, Sema3c, Slc1a6, Luzp2, Gpr27, Gxylt2, Plau, Arg1, Dclk1, Igsf6, Irf8, Card9, Postn, Lilrb4b, Ptprc, Fam178b, Ccn5,
Lyl1, Olfml2b, Kif21b, Samsn1, Gcnt4, Tnf, Msr1, Brinp1, Lcp1, Map1a, Slitrk6, Serpinf1, Ebf1, Itgb2, Tlr8, Timp2, C3ar1, C3, Arhgap4, Egfl6, Ms4a6d, Sfrp2, Cyth4, Inpp5d, Igfbp2
